Organism: Homo sapiens
Source: Enrichr library LINCS L1000 Chem Pert
Set type: genes differentially expressed after treatment with a drug or compound
Resource: https://clue.io/

Up-regulated or higher (132):
- LAMP3 (lysosome associated membrane protein 3)
- ADIRF (adipogenesis regulatory factor)
- ACKR3 (atypical chemokine receptor 3)
- HSD11B1 (hydroxysteroid 11-beta dehydrogenase 1)
- NMU (neuromedin U)
- DUSP1 (dual specificity phosphatase 1)
- GUCY1B1 (guanylate cyclase 1 soluble subunit beta 1)
- TRD (T cell receptor delta locus)
- SMYD3 (SET and MYND domain containing 3)
- IDO1 (indoleamine 2,3-dioxygenase 1)
- MMP1 (matrix metallopeptidase 1)
- HLA-E (major histocompatibility complex, class I, E)
- ADIPOQ (adiponectin, C1Q and collagen domain containing)
- TMT1A (thiol methyltransferase 1A)
- CXCR4 (C-X-C motif chemokine receptor 4)
- IFITM1 (interferon induced transmembrane protein 1)
- ISYNA1 (inositol-3-phosphate synthase 1)
- STC1 (stanniocalcin 1)
- EPAS1 (endothelial PAS domain protein 1)
- FGFR3 (fibroblast growth factor receptor 3)
- ALDH2 (aldehyde dehydrogenase 2 family member)
- HAMP (hepcidin antimicrobial peptide)
- IGHM (immunoglobulin heavy constant mu)
- EGR3 (early growth response 3)
- C2CD2 (C2 calcium dependent domain containing 2)
- WIF1 (Wnt inhibitory factor 1)
- LDB2 (LIM domain binding 2)
- CCL19 (C-C motif chemokine ligand 19)
- PGK1 (phosphoglycerate kinase 1)
- NPR3 (natriuretic peptide receptor 3)
- ID1 (inhibitor of DNA binding 1)
- JUNB (JunB proto-oncogene, AP-1 transcription factor subunit)
- ECHDC3 (enoyl-CoA hydratase domain containing 3)
- EFEMP1 (EGF-like fibulin extracellular matrix protein 1)
- FOLR1 (folate receptor alpha)
- CCN1 (cellular communication network factor 1)
- AQP1 (aquaporin 1 (Colton blood group))
- FOXF1 (forkhead box F1)
- CXCL13 (C-X-C motif chemokine ligand 13)
- BHMT2 (betaine--homocysteine S-methyltransferase 2)
- NIBAN1 (niban apoptosis regulator 1)
- SYT1 (synaptotagmin 1)
- CYB5A (cytochrome b5 type A)
- ZFP36 (ZFP36 zinc finger CCCH-type)
- EIF5A (eukaryotic translation initiation factor 5A)
- IL7R (interleukin 7 receptor)
- HBB (hemoglobin subunit beta)
- APLP2 (amyloid beta precursor like protein 2)
- SPP1 (secreted phosphoprotein 1)
- RARRES2 (retinoic acid receptor responder 2)
- ATF3 (activating transcription factor 3)
- RBP4 (retinol binding protein 4)
- RASGRP1 (RAS guanyl releasing protein 1)
- CXCL10 (C-X-C motif chemokine ligand 10)
- FBLN1 (fibulin 1)
- KCNJ2 (potassium inwardly rectifying channel subfamily J member 2)
- PECAM1 (platelet and endothelial cell adhesion molecule 1)
- G0S2 (G0/G1 switch 2)
- CD48 (CD48 molecule)
- ITM2A (integral membrane protein 2A)
- ADAMTS1 (ADAM metallopeptidase with thrombospondin type 1 motif 1)
- LYN (LYN proto-oncogene, Src family tyrosine kinase)
- NR4A2 (nuclear receptor subfamily 4 group A member 2)
- UCHL1 (ubiquitin C-terminal hydrolase L1)
- ID2 (inhibitor of DNA binding 2)
- MME (membrane metalloendopeptidase)
- SSR4 (signal sequence receptor subunit 4)
- SAT1 (spermidine/spermine N1-acetyltransferase 1)
- SERPING1 (serpin family G member 1)
- PLAGL1 (PLAG1 like zinc finger 1)
- ENPP2 (ectonucleotide pyrophosphatase/phosphodiesterase 2)
- CFD (complement factor D)
- JUN (Jun proto-oncogene, AP-1 transcription factor subunit)
- CD37 (CD37 molecule)
- NUPR1 (nuclear protein 1, transcriptional regulator)
- P4HTM (prolyl 4-hydroxylase, transmembrane)
- CD2 (CD2 molecule)
- MDFIC (MyoD family inhibitor domain containing)
- IER3 (immediate early response 3)
- RBP1 (retinol binding protein 1)
- AOX1 (aldehyde oxidase 1)
- CES1 (carboxylesterase 1)
- FMO2 (flavin containing dimethylaniline monoxygenase 2)
- HLA-DQA1 (major histocompatibility complex, class II, DQ alpha 1)
- FOSB (FosB proto-oncogene, AP-1 transcription factor subunit)
- GLUL (glutamate-ammonia ligase)
- NR4A1 (nuclear receptor subfamily 4 group A member 1)
- TRH (thyrotropin releasing hormone)
- TNFAIP3 (TNF alpha induced protein 3)
- F13A1 (coagulation factor XIII A chain)
- EPHX1 (epoxide hydrolase 1)
- C3 (complement C3)
- BHLHE40 (basic helix-loop-helix family member e40)
- PRKAR2B (protein kinase cAMP-dependent type II regulatory subunit beta)
- GADD45B (growth arrest and DNA damage inducible beta)
- NHERF1 (NHERF family PDZ scaffold protein 1)
- PLPPR4 (phospholipid phosphatase related 4)
- ME1 (malic enzyme 1)
- FOS (Fos proto-oncogene, AP-1 transcription factor subunit)
- TMOD1 (tropomodulin 1)
- GUCY1A1 (guanylate cyclase 1 soluble subunit alpha 1)
- FHL1 (four and a half LIM domains 1)
- VWF (von Willebrand factor)
- CLU (clusterin)
- SERPINF1 (serpin family F member 1)
- ADH1B (alcohol dehydrogenase 1B (class I), beta polypeptide)
- ADA2 (adenosine deaminase 2)
- OPTN (optineurin)
- RASIP1 (Ras interacting protein 1)
- PRF1 (perforin 1)
- EGR1 (early growth response 1)
- CFH (complement factor H)
- MPP1 (MAGUK p55 scaffold protein 1)
- PSPH (phosphoserine phosphatase)
- PSMB9 (proteasome 20S subunit beta 9)
- DHCR24 (24-dehydrocholesterol reductase)
- RETREG1 (reticulophagy regulator 1)
- CTSZ (cathepsin Z)
- CXCL9 (C-X-C motif chemokine ligand 9)
- KLF2 (KLF transcription factor 2)
- BTG2 (BTG anti-proliferation factor 2)
- C7 (complement C7)
- SLC35A3 (solute carrier family 35 member A3)
- NTS (neurotensin)
- PLIN1 (perilipin 1)
- LTBP1 (latent transforming growth factor beta binding protein 1)
- PRSS21 (serine protease 21)
- FABP4 (fatty acid binding protein 4)
- COQ8A (coenzyme Q8A)
- CILP (cartilage intermediate layer protein)
- PLVAP (plasmalemma vesicle associated protein)
- SLPI (secretory leukocyte peptidase inhibitor)

Down-regulated or lower (79):
- ADNP (activity dependent neuroprotector homeobox)
- ARID4B (AT-rich interaction domain 4B)
- ATP1B1 (ATPase Na+/K+ transporting subunit beta 1)
- AURKA (aurora kinase A)
- BLCAP (BLCAP apoptosis inducing factor)
- C2CD5 (C2 calcium dependent domain containing 5)
- CANT1 (calcium activated nucleotidase 1)
- CCNA2 (cyclin A2)
- CCNG2 (cyclin G2)
- CDC25A (cell division cycle 25A)
- CDC42EP4 (CDC42 effector protein 4)
- CDK7 (cyclin dependent kinase 7)
- CEACAM6 (CEA cell adhesion molecule 6)
- CENPA (centromere protein A)
- CHIC2 (cysteine rich hydrophobic domain 2)
- CLTA (clathrin light chain A)
- CSNK1D (casein kinase 1 delta)
- CSTF1 (cleavage stimulation factor subunit 1)
- DKK1 (dickkopf Wnt signaling pathway inhibitor 1)
- EED (embryonic ectoderm development)
- EHF (ETS homologous factor)
- FBL (fibrillarin rRNA 2'-O-methyltransferase)
- FCGBP (Fc gamma binding protein)
- GRWD1 (glutamate rich WD repeat containing 1)
- HOXA10 (homeobox A10)
- HPGD (15-hydroxyprostaglandin dehydrogenase)
- IGFBP4 (insulin like growth factor binding protein 4)
- IRS2 (insulin receptor substrate 2)
- ISG20L2 (interferon stimulated exonuclease gene 20 like 2)
- IST1 (IST1 factor associated with ESCRT-III)
- KCTD12 (potassium channel tetramerization domain containing 12)
- KLHL9 (kelch like family member 9)
- MAPK6 (mitogen-activated protein kinase 6)
- MAT2A (methionine adenosyltransferase 2A)
- MELK (maternal embryonic leucine zipper kinase)
- NET1 (neuroepithelial cell transforming 1)
- NFATC3 (nuclear factor of activated T cells 3)
- NOP16 (NOP16 nucleolar protein)
- NRIP1 (nuclear receptor interacting protein 1)
- NUP62 (nucleoporin 62)
- OXSR1 (oxidative stress responsive kinase 1)
- PANK3 (pantothenate kinase 3)
- PCNA (proliferating cell nuclear antigen)
- PDHX (pyruvate dehydrogenase complex component X)
- PDLIM5 (PDZ and LIM domain 5)
- PDS5A (PDS5 cohesin associated factor A)
- PEG10 (paternally expressed 10)
- PNN (pinin, desmosome associated protein)
- PPP3CA (protein phosphatase 3 catalytic subunit alpha)
- PUM1 (pumilio RNA binding family member 1)
- PUM2 (pumilio RNA binding family member 2)
- RASA1 (RAS p21 protein activator 1)
- RBM39 (RNA binding motif protein 39)
- RGS2 (regulator of G protein signaling 2)
- RIN2 (Ras and Rab interactor 2)
- RNPS1 (RNA binding protein with serine rich domain 1)
- RRS1 (regulator of ribosome synthesis 1)
- SACS (sacsin molecular chaperone)
- SLC5A3 (solute carrier family 5 member 3)
- SMAD3 (SMAD family member 3)
- SOX9 (SRY-box transcription factor 9)
- SPRY2 (sprouty RTK signaling antagonist 2)
- TBC1D4 (TBC1 domain family member 4)
- TCN1 (transcobalamin 1)
- TIMM9 (translocase of inner mitochondrial membrane 9)
- TLE1 (TLE family member 1, transcriptional corepressor)
- TM4SF1 (transmembrane 4 L six family member 1)
- TMX4 (thioredoxin related transmembrane protein 4)
- TOMM70 (translocase of outer mitochondrial membrane 70)
- TRAPPC3 (trafficking protein particle complex subunit 3)
- TUBB3 (tubulin beta 3 class III)
- TUBB4B (tubulin beta 4B class IVb)
- TUG1 (taurine up-regulated 1)
- TXLNA (taxilin alpha)
- USP1 (ubiquitin specific peptidase 1)
- USP22 (ubiquitin specific peptidase 22)
- VGLL4 (vestigial like family member 4)
- ZBED5 (zinc finger BED-type containing 5)
- ZDHHC6 (zDHHC palmitoyltransferase 6)

Gene set: LJP006 A375 24H-AT-7519-10
